Differentially Expressed Soluble Proteins In Hippocampus Of 8 Wk R6/2 Mice PXD004973
Homo sapiens, Enrichr library HDSigDB Human 2021

Set type: gene signatures collected for Huntington's disease research
Resource: https://www.hdinhd.org/

Genes (573):
ABCB1, ABHD17B, ABI2, ACSL1, ACTA2, ACTC1, ACTG2, ACTN1, ACTN4, ADAP1, ADCK1, ADD1, ADD2, ADGRL3, ADIPOR1, ADK, AGFG1, AHSG, AKAP13, ALYREF, ANAPC1, ANKMY2, ANP32A, ANP32CP, ANP32D,
APLP1, APP, APPL1, ARCN1, ARF5, ARFGAP2, ARFIP2, ARHGAP21, ARHGAP32, ARHGEF2, ARHGEF7, ARRB1, ASAH1, ASNS, ATAT1, ATF2, ATG16L2, ATG4B, ATP1B2, ATP5ME, ATP5PD, ATP6AP1, ATP6V0C, ATP6V1A, ATP6V1B1,
ATP6V1B2, BCAS3, BCAT1, BPGM, BRINP2, BUD13, C2CD2L, CA1, CAB39, CABIN1, CACNB1, CACNG8, CADM1, CADM2, CAMK2N1, CAND1, CBFB, CBLN4, CBX3, CBY1, CCDC47, CD81, CDADC1, CDC42, CDH13,
CDH8, CDK14, CELSR2, CERK, CFAP43, CFAP69, CHCHD4, CHMP3, CHST12, CIAPIN1, CIT, CIZ1, CLCN4, CLIP3, CLNS1A, COMMD1, COMMD9, COPS8, COPZ1, COQ9, CPLX1, CPLX3, CPT1C, CRAT, CRLF1,
CRYL1, CSAD, CSNK2A1, CSNK2A3, CTSL, CTSV, CX3CL1, CYRIA, DBI, DCTN4, DCTN5, DDB1, DENND1A, DERL2, DGKB, DGKE, DHRS4, DHRS4L1, DHRS4L2, DHX15, DHX16, DHX35, DLAT, DLD, DNAJA1,
DNAJA3, DNAJC6, DNM1, DNM1L, DOLPP1, DPP4, DPYSL3, DPYSL4, DPYSL5, DRG2, DUSP8, EBP, ECH1, EEF2, EHD3, EIF4H, EIF5A, EIF5AL1, EIF6, ELF3, ELMO1, ELMOD1, EPHB2, ERLEC1, ESD,
EWSR1, EXOC1, EXOC2, EXOG, EZH1, FAM162A, FAM169A, FAM234A, FAM91A1, FARP2, FBP1, FBP2, FBXL6, FBXO2, FCN1, FCN2, FGF1, FGR, FH, FHL2, FIBCD1, FITM2, FSD1, FTL, FZD1,
G3BP2, GABARAPL1, GABARAPL3, GABRB3, GAD2, GALNT12, GATD1, GDAP1L1, GIT2, GLG1, GNAI3, GNAL, GNAT2, GNB2, GNB4, GNB5, GPR155, GPR162, GPRC5B, GPT, GRB14, GRIA3, GRM1, GSK3B, GSPT1,
GSTA1, GSTA2, GSTA3, GSTA5, GSTM2, GSTZ1, H1-2, H2AC18, H2AC19, H2AC20, H2AX, H2AZ1, H2AZ2, HACE1, HBP1, HCK, HDDC2, HIC2, HINT2, HIP1R, HMGCR, HNRNPA1, HNRNPA1L2, HNRNPA1L3, HNRNPA2B1,
HNRNPA3, HNRNPH2, HPCAL4, HPS3, HSBP1, HSPE1, HTRA2, HUWE1, IGFBP2, IGSF9B, ILF3, INPP1, IRAG2, ISCA1, ISY1, ISY1-RAB43, ITFG1, ITIH3, ITPRID2, ITSN1, JMJD6, KCNA6, KCNJ3, KCTD9, KGD4,
KIAA1217, L1CAM, L2HGDH, LAMP2, LAMTOR4, LARS2, LGALS3, LMF2, LONRF3, LOXL2, LRFN5, LRP5, LRRC57, LRRC59, LSP1, LTN1, LXN, M6PR, MAFK, MAGEH1, MAOA, MAOB, MAP2K2, MAP4K5, MAP7D2,
MAPK3, MDM4, MEF2A, MFF, MGAT1, MGLL, MICAL3, MINK1, MLEC, MOB2, MPP2, MRPL10, MRPS18A, MRPS31, MSI1, MSMO1, MSR1, MTCH2, MTCL1, MTMR1, MTURN, MVB12B, MYADM, MYO1D, NANS,
NAPG, NBR1, NCAN, NCOA4, NDRG3, NDUFA9, NDUFAF4, NDUFB4, NDUFB8, NDUFV2, NEDD4, NENF, NFIX, NME3, NMT1, NOL3, NOS1, NRBP2, NT5C, NUDCD1, NUMA1, NUMB, NUP62, NXF1, NXN,
NXT1, OCIAD2, OGA, OGFRL1, OSBP, OSGEP, PANK2, PARD6B, PCBP3, PCSK1, PCYT2, PDCD10, PDE1B, PDHX, PDPR, PDXK, PDXP, PEA15, PENK, PFAS, PFDN6, PFKP, PFN1, PHF1, PHF3,
PHKA2, PHYHD1, PHYHIP, PIK3R1, PIK3R5, PIP5K1C, PISD, PKIA, PLEKHO2, PLP1, PLXNA1, PMCH, PMCHL1, PMCHL2, PNP, POFUT4, PON2, POT1, PPP1CA, PPP1R17, PPP1R2, PPP1R2B, PPP1R2P1, PPP1R37, PPP2R2A,
PPP2R5A, PPP6C, PPP6R2, PPTC7, PRCP, PRDX1, PRDX3, PRDX4, PREX1, PRKX, PRKY, PRR5, PRRC2C, PRRT2, PSMB1, PSPH, PSTPIP1, PTCD1, PTPMT1, PTPRN, PTPRN2, PTS, PUS3, QRSL1, RAB11A,
RAB11B, RAB26, RAB36, RAB3IL1, RABIF, RAC2, RAD1, RBBP9, RBFOX3, RBM12, RBM14, RBM14-RBM4, RBM3, RBM4, RBM4B, RBMX, RCAN1, RFT1, RGL2, RHOJ, RIC8A, RNF103-CHMP3, RNF214, RPGRIP1L, RPL13,
RPL13A, RPL3, RPL31, RPL6, RPL8, RPS26, RPS26P11, RPS5, RPS6KA5, RRAGD, RTCA, RTN4, RTN4RL1, RUVBL1, S100A10, SACS, SCAMP3, SCO2, SCRN3, SCUBE1, SCYL2, SDE2, SDHB, SEH1L, SEL1L,
SEPSECS, SERPINA3, SERPINB9, SERPINC1, SH3PXD2A, SH3RF1, SHISA6, SHROOM3, SLC17A7, SLC17A8, SLC25A23, SLC25A4, SLC25A51, SLC25A52, SLC30A1, SLC4A10, SLC4A1AP, SLC8A2, SLFN5, SMC3, SMNDC1, SMS, SNRNP200, SNRNP40, SNRPD3,
SOWAHA, SPEN, SPI1, SRSF3, SSB, STAT5B, STK24, STX1A, STXBP3, SUB1, SULT1A1, SULT1A2, SULT1A3, SULT1A4, SUSD6, SYN2, SYNGAP1, SYNPR, SYT3, TAP2, TATDN3, TBC1D16, TBC1D32, TCHP, TET2,
TFRC, THAP11, TIGAR, TIMM10B, TIMM50, TIPRL, TLR2, TM9SF2, TMCO1, TMED7, TMED7-TICAM2, TMEM120A, TMEM177, TMEM256, TNC, TOB2, TOM1L2, TPM1, TRA2A, TRAF3, TRAF6, TRAM1, TRAP1, TRMT61A, TRUB2,
TSEN54, TSPOAP1, TSPYL4, TUBB4A, TXN2, TXNRD2, U2AF2, UBA6, UBE2G2, UBE2L3, UBE2L5, UBLCP1, UBQLN2, UBTD2, UBXN7, UHRF2, UNC5C, UNK, UQCRH, UQCRHL, UROS, USP11, USP47, VAMP5, VAPA,
VAT1, VDAC2, VDAC3, VPS26A, VPS26C, VSTM2B, WASF1, WASF3, WDR13, WNK3, WWC1, WWP1, WWTR1, XPNPEP1, YARS2, YWHAG, ZCCHC10, ZDHHC5, ZFTA, ZFYVE27, ZMIZ2, ZNF185, ZNF326
